AE-87-GP03_0.1uM
Homo sapiens, Harmonizome dataset NIBR DRUG-seq U2OS MoA Box Gene Expression Profiles

Dose=0.1uM, 4-(benzyloxymethyl)-2-(2-chlorophenyl)-5-(pyrazin-2-ylmethyl)-1H-pyrazolo[4,3-c]pyridine-3,6(2H,5H)-dione, NADPH Oxidase Inhibitors targeting NOX1, NOX4 (Novartis, 49836406)

Link: https://pubchem.ncbi.nlm.nih.gov/compound/49836406
Set type: drug perturbation
Association: gene-drug perturbation associations by differential expression of gene following drug perturbation
Measurement: gene expression by RNA-seq

Increased expression (5):
- DMD (dystrophin)
- VAPA (VAMP associated protein A)
- RPL41 (ribosomal protein L41)
- TIMM8B (translocase of inner mitochondrial membrane 8 homolog B)
- RPL36A-HNRNPH2 (RPL36A-HNRNPH2 readthrough)

Decreased expression (2):
PLGRKT, CENPF
